Gene list: Vhl Deficiency Oncogenes Clear GSE86095 1
Species: Homo sapiens
Database: Enrichr library RNAseq Automatic GEO Signatures Human
Study: GSE86095
Set type: genes differentially expressed between conditions of a GEO RNA-seq study

Up-regulated or higher (250):
ENPP3, VKORC1, FABP6, PNMA2, PFKFB4, CDON, RNF149, SNX33, P2RY1, IKBIP, CMB9-22P13.1, CEMIP2, LDLRAD3, HPCAL1, RAB38, WDR54, SLFN11, HK2, ARPC5, TAPBP, ANXA2R, HLA-F, CYP51A1P2, SAP30, TCAF2,
INSIG2, HLA-B, PPP1R3G, EMP3, EGFR, PFKP, TRIM9, TYMS, SPARC, CAV2, SHC1, RP11-55J15.2, FFAR4, IFNGR2, PDK1, DDIT4, ALDOA, HSD3B7, VIM, SQOR, LGALS1, S100A10, PRELID2, DDB2, APLN,
EFNA3, APOBEC3G, TNIP1, AC093616.4, MTCL1, SEMA5B, TMEM91, TBL1XR1, CAVIN3, SIRPA, SLFN13, TPI1, DARS1, SOWAHD, YEATS2, LILRB1, P4HA1, FAF2, ABCC3, RNF145, ADAP2, EDA2R, METTL26, CD300LF, FER1L4,
ARHGAP22, DEPP1, PLOD2, RPL18A, RPS15A, PTPRE, RP11-196G11.1, CASP1, STAMBPL1, SDS, BTN2A2, RP11-61L23.2, STC2, TMCC1, PTPRN, HSF4, PYGL, PPP1R13L, DPP9, RNASET2, RFC2, HILPDA, ABCG1, PDLIM1, PKM,
ZNF395, BTN3A2, NOL3, PSORS1C1, SLC35G2, ARRDC3, TMEM140, DIRAS2, ENO2, RP11-611O2.3, PHLDA3, LIMS1, NCK1, SEC61G, VEGFA, RIMKLA, POFUT4, TMSB10, OR2A4, CTC-435M10.3, IFI16, TCAF2P1, PGK1, C3, ANGPT2,
GM2A, KSR1, P2RX7, SCD, LIPA, FBL, BCKDK, FGF11, FCGR3A, IGFBP3, STX4, ATP8B3, CAV1, PRIM1, CTAGE9, CLSPN, CDK18, MYO3A, APOBEC3H, PPP1R3B, MSC, ERGIC1, STRA8, NMI, CD68,
RPS19, CIMAP1B, KXD1, SCARB1, TREM2, KRABD3, LPCAT1, MFNG, EIF4EBP1, SMYD4, DUSP5P1, ABCB4, CASP4, GOLGA7B, DNASE2, SLC2A1, XXBAC-BPG181B23.6, NRP2, DAGLB, CDCA7L, TAP1, CREG2, ITGA5, MMP14, SLC15A4,
PRDX4, SERPINH1, BHLHE41, CEP250, CDKN2A, GAL3ST4, SMIM43, ALDOC, TGFB1, ANXA4, MLKL, EFHD2, ACKR3, APBB1IP, COXFA4L2, SLC16A3, SLC1A4, APOC1, TPM3, PDIA5, NETO2, NUSAP1, INHBB, TYMP, RINL,
MYOF, OSCAR, NUP62, EGLN3, CA9, PHKA2, CDCA2, RP11-260N14.1, NNMT, IL10RB, ELOVL2, LDHA, MAP4K4, PCSK6, CDKN2B, HCFC1R1, PSMB9, EDN1, TRPA1, HPCA, TNFSF9, FKBP10, SPAG4, LOXL2, TRIM59,
HAPLN1, LAMA4, SMIM10, ERO1A, RP11-155G14.5, EHD2, GPR85, PSMB8, BTN3A1, COLGALT1, TFPI, CGREF1, ENO1, ANGPTL4, DERL1, GABRD, TUBB, PLEKHA2, AIDA, FZD1, LOX, KISS1R, COL23A1, TLR3, GYS1

Down-regulated or lower (250):
EFHD1, SLC12A1, KCNJ1, SCUBE3, ATP6V1B1, VTCN1, FRMD7, IGF2BP2, CA10, FBN3, SERPINA5, SLC12A3, ZNF503, ALDH1A2, KHDRBS2, ALDOB, CRIPTO, ALDH3B2, CDH3, NOS1, NMRK2, PHYHD1, SYNE4, AMPH, GRHL2,
KCTD8, FXYD4, ATP6V0D2, B4GALNT3, ARL4D, SOST, EPN3, SALL3, ERVMER34-1, DMRT2, SLC7A8, PLPPR1, TFCP2L1, RP11-766F14.2, MPP7, CCSER1, PXK, RP11-690G19.4, COL4A6, KBTBD12, APEH, TMEM207, PIK3C2G, ACOT12, GPD1L,
TMEM238L, AIF1L, FGFBP1, AP1M2, NPHS2, GPRC6A, TJP3, KIF1A, TRPV6, INPP5J, NDUFB4P11, TNNC1, MTURN, PACRG, SIX4, NPY5R, PRDM16, GCGR, RHCG, NUPR2, PDHB, NXPH2, CLSTN2, ADGRF1, EPB41L5,
ATP1A1, CPA1, POU3F4, CHD5, LDC1P, ESRP1, CNTN1, EPHA1, GATA3, SCN2A, ADH1C, ATP6V1G3, PLXNB1, PRRG2, GRIK5, CRABP1, PRR35, UMOD, EHF, TMC4, SCNN1A, NR0B2, OLFM3, TMEM52B, CNTN3,
C1orf116, ELF5, PRR15, EPB41L4B, PGR, ADAMTS19, AP000322.53, NRK, EXOSC7, C5, GABRA2, PHF21B, BSND, C16orf89, NKD1, GGT6, SCN3A, BMPR1B, RAB25, CDC50B, ASPNAT, HOXB1, DIRAS1, DPEP1, PCARE,
MAN1C1, SLC9A2, TMEM132C, HIGD1A, PLA2G4F, PAK6, RNF150, RASL11B, FAM3B, FNDC5, CDH19, LMO3, PRSS3, SACK1B, VGLL1, TRPM5, PPP1R1B, FREM1, SHROOM3, LRRC2, SCNN1G, SLC2A12, ODAM, KCNJ10, BRINP3,
WSCD2, MAL2, FAM169A, KCTD1, KCNJ13, SFRP1, RAB11FIP4, CASR, AGR3, ERMP1, SMIM5, ATP6V0A4, MOB1B, PI16, SACK1G, ACP3, CLCNKB, USP46, HSPB7, ATP6V1C2, CAMK2A, MAGI3, RALGPS1, COBLL1, TFAP2B,
MAPK4, CCDC181, SMCO3, PLCXD3, RHBG, GRIA2, CHL1, NTNG1, RANBP3L, CLNK, CCDC187, GALNT16, OVCH2, SLC4A1, FGF9, KCNG3, SLC13A2, GRIK2, SLIT2, KLK6, AQP6, SLC25A38, SLC9A4, TYRP1, PROM2,
OVOL2, RBBP8NL, LYPD6B, CH507-396I9.3, TMEM61, SLC4A9, SVOPL, RP11-299H22.3, CECR2, INSYN1, NRXN1, EDDM3A, PIGR, AQP2, SLC26A7, PLPP4, PTPRQ, PTH1R, ALS2CL, SCN7A, CLDN16, TMEM213, VWA5B1, NHSL3, SHC3,
ERBB4, GPC3, ADRB1, MUC15, ERP27, LLGL2, TMPRSS2, TCF21, ARHGEF26, ADGRA1, SH3GL2, AQP5, FOXI1, AK3, PRSS22, KNG1, PCDH9, CLDN8, SYTL5, OXGR1, PAQR7, C1QTNF7, HEPACAM2, RALYL, NEXMIF
